IBMX
Homo sapiens, Harmonizome dataset LINCS L1000 CMAP Chemical Perturbation Consensus Signatures

Set type: small molecule perturbation
Association: gene-small molecule associations by differential expression of gene following small molecule perturbation
Measurement: gene expression by L1000 assay

Increased expression (331):
ST6GALNAC2, PSMD4, E2F2, TAL1, GABRG3, PRPF40A, PCDHA2, EIF5, ANKRD34C, SNF8, NFATC3, ID4, EPOR, HLA-DMA, KRTAP1-3, SNX29P2, CNTN5, LSM5, RAVER2, TOP3A, GYPE, ACSL6, BOLA1, HBE1, SCAF4,
HNRNPH3, PLEKHM1, AVIL, HERC4, XIC, RPL22, ANGPTL7, OR2W1, RHD, CEP57, KDM4D, KRT35, CASP10, TTC9, TIMM22, ADCY8, DAZAP1, KLF1, CD36, ATF7, EGF, CALCR, MROH9, IL33, MAP3K9,
CASP5, MYOT, LRRC37A4P, SLC25A30, MIA2, TGM4, H3-3B, LYZ, TECTA, PSMB4, MDN1, HNRNPC, MATN3, CCL27, MSTN, ANP32E, SPTA1, DHX40, FAM184A, ZFP30, BPESC1, AMIGO2, ERBB4, STX11, MYO7B,
FAM66D, ZNF682, SLC9A8, DPP4, FKBP1B, ACAA1, RRS1, ODAM, AQP1, MOK, ZNF391, STEAP4, SPATA31F2P, SELL, GFOD3P, CIITA, TAS2R10, ANO2, MARCKSL1, NHLH2, TRIM10, PIWIL1, GLO1, TCHH, MORC1,
HMG20A, RIPPLY3, BRCA1, ATG16L1, IKZF2, EEF2, HLA-DRB6, MCF2L2, SP4, S100A14, PARG, RPL7, CEP295, MMP20, SLC10A2, GFI1B, TBC1D22B, MMRN1, BCL2L11, ZNF236, DCX, MMP28, CNKSR1, PHB1, IQCH,
OR2B6, CEP112, ZNF287, HBBP1, MYCT1, RAPGEFL1, DNAJC9, KIAA1549L, ZNF407, ADGRV1, HYDIN, GHITM, RALGPS1, ARL4A, SYCP1, TAS2R7, SLITRK5, VHL, CDH12, MTTP, NECTIN1, PNPO, ATXN2L, SYCP2, ZNF157,
SNHG3, GAB1, CRIM1, RNF19A, TRMT9B, CHD1, RASL12, PON3, LINC00472, NPHP1, YES1, KEL, GYPB, HLA-DOA, OGG1, CFAP44, MRPL9, FGR, BMP7, FAT4, P2RY1, PPEF2, DDX50, BTBD3, SDHC,
SPICE1, TUBAL3, ZBTB33, HR, ANK1, EMCN, KCNV2, SLC22A4, HNF4G, ZFP37, YOD1, GNRH1, PCF11, TTC4, ROCK1, EPS8, TOP1, SAP30L-AS1, ZNF471, TAF15, DZANK1, ABCA6, RARS2, UBTD1, IFNA16,
GATA4, FPR2, CADPS, BCOR, PAFAH2, C5AR2, IL12RB2, UTS2, HLA-DQA1, IFT70A, SLC7A9, ADNP2, VENTXP1, PDE4B, RNF32, CYLC2, APBB2, ZNF749, KIAA0753, ABCB11, ZNF155, AGMAT, THAP9-AS1, ABCA4, B3GALT5,
SRGN, GPD1L, SLC30A10, YTHDF2, C8orf33, BCL2L1, ANKRD6, FGL2, TOM1L1, RASGRP1, IRX5, RASSF8, FANCG, ZNF423, VCPKMT, PCYT1B, SUPV3L1, SLC14A1, CLIC5, SCUBE2, DNAJB6, ZNF334, CPD, KIF18B, NR4A2,
ZNF23, DIAPH3, MEP1B, HLA-DQB2, CMKLR2, MID2, FOXN3, USP48, ZNRD2, ICAM4, SF3B5, CSNK2A1, THOC1, MTERF4, SCTR, CD8A, ANP32B, FAM117A, NDP, BMX, MAST1, CTNNBIP1, HNRNPU, DAP3, ACVR2B-AS1,
TTPA, ALPL, GALNT3, DPYSL3, ITSN1, SLC18A1, CEP43, UBAC1, TOX4, SNRPE, EPPIN, TAAR3P, PEX26, CANT1, DNAI7, FDPS, NMT2, RPSA, ATP5IF1, KRTAP2-4, ANKRD36BP2, ABTB2, SETD1A, AGBL5, PPP1R3A,
AHR, NSUN6, SF3B4, ALDH3B2, PLIN2, NUP107, RPL5, PKD1L1-AS1, PCDHGA10, ATAD5, TSPAN15, RASGRF1, PRKAA2, TRIM15, RPL38, REPS1, ETF1, AGR2, ING2, MPP1, KALRN, PSMD12, IVNS1ABP, PTPRJ, MYH2,
NDUFAF5, SLC6A20, ZNF292, NOS2, CMAHP, SAC3D1

Decreased expression (273):
TARBP1 NFATC4 ITGB1BP1 DYNLT3 DIPK1A RPS4Y1 WASHC4 CD320 NPRL2 CHIC2 P4HTM CD81 NUSAP1 BMP8A STIMATE RETREG1 NR0B1 FGFR4 ATP6V1D SHTN1 MPHOSPH8 EML1 RASAL1 GRIN2A SUN2
INTS7 IKZF1 LITAF PRRG4 SPINK1 CRK ST14 UBQLN2 THY1 COG5 MOG NOCT FAIM2 COL4A5 G6PC3 ROGDI COPG1 DCSTAMP PRRG1 TRIM32 KCNA2 FAM162A SREBF1 FGB TAF1
FGL1 OAS1 LRP3 PSTPIP1 IPO13 C21orf91 NIT2 PSEN1 ITM2C HERC6 CITED1 PRAMEF12 UBE2G1 MAP7D1 MYO5A XAF1 ITGAE KRT9 PLCB2 NOS3 UCHL3 CBFB MSRB1 RASSF1 PDHX
SHROOM2 ALPG PARP4 HGFAC BACE1 HSD17B11 SLC5A5 TMEM161A KCNQ1 GABRB2 OTULINL APOO TRAF5 HESX1 SIK3 PRKACB NUAK1 SNRNP70 MICA TMPRSS6 SOD2 TCEAL9 KLK12 SEMA3A ARMC9
ABCA2 ARSF FHIT MTARC1 ZNF706 HAMP ABCC2 TAPT1 HECW1 SLA PTN TRAPPC9 SAA4 SPATS2 RAB29 TMEM87A GFAP LAMC3 CASP2 NCDN SLC8B1 NNAT MXRA8 CACNA1D SLC16A8
MT3 RAB8A ISG20 LMTK1 PFKL CAMK2B ZNF91 DGCR11 CRTC1 MGMT MOBP OSBPL1A CPM KCNAB3 DERA HAUS7 GH2 FGF6 ZNF335 GPATCH2 GRM6 TEX264 FGG GALNT2 PRDM4
VLDLR HACD2 CSHL1 NIPAL3 TNFRSF25 TREM2 ICOS TMT1A FGA CD33 TRMT2B B9D2 CARD14 GRM3 PARN OSTF1 KYNU VEGFA DSTYK SEMA4D IL1RAPL2 AKAP11 TRIM14 MZF1 MPC2
FRYL AKR1D1 TPMT RBM34 LOXL3 ZNF430 HAL ARPP19 KCNE2 ARL6IP5 LPAR1 DNPH1 APBB3 TIAM1 DRD2 SNX19 BMAL1 UNC5B PTS PRKAR2A RMI1 ABCD1 TIGAR IFI6 QTMAN
PLA2G6 ALS2CL RAB3A NBEAL2 MR1 FAAH ABHD17B MMP11 INCENP DYRK3 RNF34 SPON2 PRPS2 USP18 PNMA3 LUZP4 CSF3 KIAA0319L IL16 TPRA1 DENND1A VWA5A PDZD8 GPR37 IPPK
FUT8 RBM7 MAOA PDHB LGALS3BP VAMP2 ZNF76 TULP1 NPFFR1 CPNE7 CNGA1 PLSCR3 KIAA0930 FXYD1 EVI2A AMFR CHEK2 WDR41 PRDM1 KLHL26 ARHGAP25 ARAP2 COG7 HSF4 MRTFB
STAU2 ACTR6 P2RX7 RASSF9 INPP5K IKBKE ODAD2 IFIT3 PHTF2 ATP4A HPN HOXD11 MAG IL18BP NOX1 PDZD2 NELFCD ZBTB25 NXPH4 FIP1L1 AMPD2 NDUFA2 PGBD5
